Set: Anethole trithione_NCI-H2347
Species: Homo sapiens
Database: Harmonizome dataset Tahoe Therapeutics Tahoe 100M Perturbation Atlas
Description: Anethole trithione perturbation in NCI-H2347 cell line (Tahoe Therapeutics)
Set type: drug perturbation
Association: gene-drug perturbation associations by differential expression of gene following drug perturbation
Measurement: gene expression by RNA-seq

Increased expression (100):
- MYH9 (myosin heavy chain 9)
- ITGA2 (integrin subunit alpha 2)
- EXT1 (exostosin glycosyltransferase 1)
- PABPC1 (poly(A) binding protein cytoplasmic 1)
- ZSWIM6 (zinc finger SWIM-type containing 6)
- PLEC (plectin)
- FTL (ferritin light chain)
- GAPDH (glyceraldehyde-3-phosphate dehydrogenase)
- IFI27 (interferon alpha inducible protein 27)
- AKAP13 (A-kinase anchoring protein 13)
- TMSB10 (thymosin beta 10)
- PARP14 (poly(ADP-ribose) polymerase family member 14)
- APLP2 (amyloid beta precursor like protein 2)
- ALCAM (activated leukocyte cell adhesion molecule)
- DSPP (dentin sialophosphoprotein)
- NR3C1 (nuclear receptor subfamily 3 group C member 1)
- ABL2 (ABL proto-oncogene 2, non-receptor tyrosine kinase)
- RNF213 (ring finger protein 213)
- PGBD5 (piggyBac transposable element derived 5)
- HSP90AB1 (heat shock protein 90 alpha family class B member 1)
- ERBIN (erbb2 interacting protein)
- MX1 (MX dynamin like GTPase 1)
- TJP1 (tight junction protein 1)
- MACF1 (microtubule actin crosslinking factor 1)
- CSNK1A1 (casein kinase 1 alpha 1)
- HSP90B1 (heat shock protein 90 beta family member 1)
- ARHGAP5 (Rho GTPase activating protein 5)
- ETV6 (ETS variant transcription factor 6)
- LPP (LIM domain containing preferred translocation partner in lipoma)
- AHNAK (AHNAK nucleoprotein)
- NR3C2 (nuclear receptor subfamily 3 group C member 2)
- IFI6 (interferon alpha inducible protein 6)
- STAT1 (signal transducer and activator of transcription 1)
- PRRC2C (proline rich coiled-coil 2C)
- MSN (moesin)
- ANKRD17 (ankyrin repeat domain 17)
- FBXO32 (F-box protein 32)
- SEPTIN11 (septin 11)
- SIPA1L1 (signal induced proliferation associated 1 like 1)
- KRT8 (keratin 8)
- SH3RF1 (SH3 domain containing ring finger 1)
- ABTB2 (ankyrin repeat and BTB domain containing 2)
- VGLL3 (vestigial like family member 3)
- OCLN (occludin)
- MYO5B (myosin VB)
- MX2 (MX dynamin like GTPase 2)
- DUSP10 (dual specificity phosphatase 10)
- WWTR1 (WW domain containing transcription regulator 1)
- MYO1E (myosin IE)
- SPSB1 (splA/ryanodine receptor domain and SOCS box containing 1)
- UBC (ubiquitin C)
- SMURF1 (SMAD specific E3 ubiquitin protein ligase 1)
- TNFRSF21 (TNF receptor superfamily member 21)
- MYO6 (myosin VI)
- BAZ1A (bromodomain adjacent to zinc finger domain 1A)
- MACC1 (MET transcriptional regulator MACC1)
- RAB10 (RAB10, member RAS oncogene family)
- LMO7 (LIM domain 7)
- ARHGAP20 (Rho GTPase activating protein 20)
- TM4SF1 (transmembrane 4 L six family member 1)
- PALLD (palladin, cytoskeletal associated protein)
- CTNND1 (catenin delta 1)
- MCU (mitochondrial calcium uniporter)
- SH3KBP1 (SH3 domain containing kinase binding protein 1)
- BRD2 (bromodomain containing 2)
- PTMA (prothymosin alpha)
- RPL3 (ribosomal protein L3)
- SAMD4A (sterile alpha motif domain containing 4A)
- CREB3L2 (cAMP responsive element binding protein 3 like 2)
- ARIH1 (ariadne RBR E3 ubiquitin protein ligase 1)
- TRIO (trio Rho guanine nucleotide exchange factor)
- SMAD3 (SMAD family member 3)
- RAB7A (RAB7A, member RAS oncogene family)
- IFI16 (interferon gamma inducible protein 16)
- INPP4B (inositol polyphosphate-4-phosphatase type II B)
- GRAMD2B (GRAM domain containing 2B)
- NEDD4L (NEDD4 like E3 ubiquitin protein ligase)
- PRKCA (protein kinase C alpha)
- HSPA8 (heat shock protein family A (Hsp70) member 8)
- RAB11FIP1 (RAB11 family interacting protein 1)
- RASAL2 (RAS protein activator like 2)
- INTS6 (integrator complex subunit 6)
- HIVEP2 (HIVEP zinc finger 2)
- FZR1 (fizzy and cell division cycle 20 related 1)
- H1-0 (H1.0 linker histone)
- TIMP2 (TIMP metallopeptidase inhibitor 2)
- SVIL (supervillin)
- FNIP1 (folliculin interacting protein 1)
- LY6E (lymphocyte antigen 6 family member E)
- RERE (arginine-glutamic acid dipeptide repeats)
- PHACTR4 (phosphatase and actin regulator 4)
- SEPTIN9 (septin 9)
- SGMS2 (sphingomyelin synthase 2)
- NHS (NHS actin remodeling regulator)
- GALNT2 (polypeptide N-acetylgalactosaminyltransferase 2)
- GLS2 (glutaminase 2)
- KRT7 (keratin 7)
- SP100 (SP100 nuclear body protein)
- FHIT (fragile histidine triad diadenosine triphosphatase)
- HNRNPC (heterogeneous nuclear ribonucleoprotein C)

Decreased expression (100):
NDRG1, FN1, ERO1A, BHLHE40, NAMPT, IGFBP3, SLC38A1, HMGA1, GPRC5A, NPEPPS, TSC22D2, TFG, RPL35A, RBM39, ASPH, KDM3A, MBOAT2, SCD, MARCHF6, DHX9, RNF145, HIF1A, MATR3, DDIT4, UBA6,
PGK1, PRRC1, TXNRD1, KPNB1, ATP1B1, G2E3, SREK1, RAD21, PJA2, CCND1, FAM162A, KMT2E, HSPA5, F3, NFKBIA, RLF, NDFIP1, LMAN1, SEPTIN7, DHX15, ARRDC3, CDCP1, USP3, GNAS, PTP4A2,
CHMP2B, AZIN1, PNISR, CCNL1, RPLP1, FTH1, CD46, CNOT2, S100A6, TAF1D, RTN4, UGCG, MAL2, TMEM165, ARHGAP29, HNRNPD, ITCH, MSMO1, SLC25A36, ANXA2, TPM4, GNA13, PATL1, MIS18BP1, PEG10,
FAM13A, UPP1, CANX, ITGB1, ANXA5, RIPK2, WAC, CAPN2, ELF3, CDC73, NUP54, TFRC, CAPZA2, MAP4K5, WDR43, SLMAP, DYRK1A, FDFT1, PSMA3, OGA, KDM1A, NGLY1, PPP1R2, SMC4, MORF4L1
